Organism: Homo sapiens
Source: Harmonizome dataset NIBR DRUG-seq U2OS MoA Box Gene Expression Profiles
Set type: drug perturbation
Association: gene-drug perturbation associations by differential expression of gene following drug perturbation
Measurement: gene expression by RNA-seq

Increased expression (47):
- STOML2 (stomatin like 2)
- GNG5 (G protein subunit gamma 5)
- GSTP1 (glutathione S-transferase pi 1)
- FAU (FAU ubiquitin like and ribosomal protein S30 fusion)
- CDC20 (cell division cycle 20)
- RPS15 (ribosomal protein S15)
- MORF4L2 (mortality factor 4 like 2)
- MYL6 (myosin light chain 6)
- MYL2 (myosin light chain 2)
- COX7C (cytochrome c oxidase subunit 7C)
- LBHD1 (LBH domain containing 1)
- APRT (adenine phosphoribosyltransferase)
- NDUFA11 (NADH:ubiquinone oxidoreductase subunit A11)
- EIF5AL1 (eukaryotic translation initiation factor 5A like 1)
- C19orf33 (chromosome 19 open reading frame 33)
- RPL18A (ribosomal protein L18a)
- RPLP2 (ribosomal protein lateral stalk subunit P2)
- PPDPF (pancreatic progenitor cell differentiation and proliferation factor)
- POLR2F (RNA polymerase II, I and III subunit F)
- UBC (ubiquitin C)
- TRAF7 (TNF receptor associated factor 7)
- ATOX1 (antioxidant 1 copper chaperone)
- TMEM258 (transmembrane protein 258)
- S100A2 (S100 calcium binding protein A2)
- PSMB3 (proteasome 20S subunit beta 3)
- S100A6 (S100 calcium binding protein A6)
- BLVRB (biliverdin reductase B)
- SCO2 (synthesis of cytochrome C oxidase 2)
- RPL37A (ribosomal protein L37a)
- ELF3 (E74 like ETS transcription factor 3)
- PGP (phosphoglycolate phosphatase)
- VAPA (VAMP associated protein A)
- ARHGEF39 (Rho guanine nucleotide exchange factor 39)
- RPL15 (ribosomal protein L15)
- OXA1L (OXA1L mitochondrial inner membrane insertase)
- ORMDL1 (ORMDL sphingolipid biosynthesis regulator 1)
- AP2S1 (adaptor related protein complex 2 subunit sigma 1)
- LGALS1 (galectin 1)
- THOC6 (THO complex subunit 6)
- SNU13 (small nuclear ribonucleoprotein 13)
- PRRX2 (paired related homeobox 2)
- ETHE1 (ETHE1 persulfide dioxygenase)
- RPS6KL1 (ribosomal protein S6 kinase like 1)
- RPS11 (ribosomal protein S11)
- DAD1 (defender against cell death 1)
- SF3B6 (splicing factor 3b subunit 6)
- ROMO1 (reactive oxygen species modulator 1)

Decreased expression (62):
DHRS2, ACTL6A, CYCS, RPL23A, RPS8, HNRNPAB, NME1-NME2, PNMA1, UBE2E1, RPS23, EIF4G2, RPL4, METTL9, MEAF6, ERH, SIVA1, TERF2, STAU2, POLR1A, DCUN1D5, YBX3, COX5A, MRPL17, NUP62, CTBP2,
RPL34, LAMTOR5, ADD3, MUC12, HNRNPD, SALL2, MIEN1, PCBP1, ADORA2A, SPIDR, PWP2, KLHL36, EP400, COX7A2, RPS27A, DYNC1I2, BMERB1, WHR1, RPS4X, DNAJC14, ELAVL1, TMEM106C, CENPF, RHEB, CCDC127,
RPS6, POLR3C, RNF7, SRSF9, TOMM20, COA4, RPL12, TM2D3, ZXDB, TOMM5, VTA1, SMIM10L1

Gene list: BE-28-QT65_10uM
Dose=10uM, Cgs 26303, Endothelin-Converting Enzyme (ECE) Inhibitors;Neprilysin (Enkephalinase, Neutral Endopeptidase, NEP) Inhibitors targeting ECE1, MME, ECE2 (Novartis, 132968)
Link: https://pubchem.ncbi.nlm.nih.gov/compound/132968
